# LJP006 HEPG2 24H-PD-0325901-1.11

Organism: Homo sapiens
Source: Enrichr library LINCS L1000 Chem Pert
Set type: genes differentially expressed after treatment with a drug or compound
Resource: https://clue.io/

Up-regulated or higher (96):
- ACAA1 (acetyl-CoA acyltransferase 1)
- ACSF2 (acyl-CoA synthetase family member 2)
- ACSL1 (acyl-CoA synthetase long chain family member 1)
- ADH6 (alcohol dehydrogenase 6 (class V))
- AGT (angiotensinogen)
- AHNAK (AHNAK nucleoprotein)
- AKR1C1 (aldo-keto reductase family 1 member C1)
- AKR1C2 (aldo-keto reductase family 1 member C2)
- AKR1C3 (aldo-keto reductase family 1 member C3)
- ALDH6A1 (aldehyde dehydrogenase 6 family member A1)
- ANXA4 (annexin A4)
- APOC3 (apolipoprotein C3)
- BEX1 (brain expressed X-linked 1)
- BLNK (B cell linker)
- BLVRB (biliverdin reductase B)
- C14orf132 (chromosome 14 open reading frame 132)
- C1orf115 (chromosome 1 open reading frame 115)
- C5 (complement C5)
- CAT (catalase)
- CBS (cystathionine beta-synthase)
- CEBPA (CCAAT enhancer binding protein alpha)
- CES1 (carboxylesterase 1)
- CFD (complement factor D)
- CPS1 (carbamoyl-phosphate synthase 1)
- CX3CR1 (C-X3-C motif chemokine receptor 1)
- CYP1B1 (cytochrome P450 family 1 subfamily B member 1)
- DBI (diazepam binding inhibitor, acyl-CoA binding protein)
- DDAH2 (DDAH family member 2, ADMA-independent)
- DEFB1 (defensin beta 1)
- DHRS7 (dehydrogenase/reductase 7)
- DST (dystonin)
- EFHD1 (EF-hand domain family member D1)
- ERBB2 (erb-b2 receptor tyrosine kinase 2)
- FADS1 (fatty acid desaturase 1)
- FGA (fibrinogen alpha chain)
- FGB (fibrinogen beta chain)
- FGFR3 (fibroblast growth factor receptor 3)
- FGL1 (fibrinogen like 1)
- FOXO4 (forkhead box O4)
- GALT (galactose-1-phosphate uridylyltransferase)
- GDPD5 (glycerophosphodiester phosphodiesterase domain containing 5)
- GLUL (glutamate-ammonia ligase)
- GNAI1 (G protein subunit alpha i1)
- GPM6B (glycoprotein M6B)
- GPRC5B (G protein-coupled receptor class C group 5 member B)
- GSTA4 (glutathione S-transferase alpha 4)
- HDAC6 (histone deacetylase 6)
- HMGCS1 (3-hydroxy-3-methylglutaryl-CoA synthase 1)
- HMOX1 (heme oxygenase 1)
- HSDL2 (hydroxysteroid dehydrogenase like 2)
- ID2 (inhibitor of DNA binding 2)
- ITGA7 (integrin subunit alpha 7)
- KLF4 (KLF transcription factor 4)
- KLHDC2 (kelch domain containing 2)
- KMO (kynurenine 3-monooxygenase)
- KNG1 (kininogen 1)
- KRT15 (keratin 15)
- KYNU (kynureninase)
- LEFTY1 (left-right determination factor 1)
- LMO2 (LIM domain only 2)
- LSS (lanosterol synthase)
- LYST (lysosomal trafficking regulator)
- MAF (MAF bZIP transcription factor)
- MINDY1 (MINDY lysine 48 deubiquitinase 1)
- MSMO1 (methylsterol monooxygenase 1)
- MTSS1 (MTSS I-BAR domain containing 1)
- MVP (major vault protein)
- NCAN (neurocan)
- NFIL3 (nuclear factor, interleukin 3 regulated)
- NIPSNAP1 (nipsnap homolog 1)
- NR3C1 (nuclear receptor subfamily 3 group C member 1)
- NREP (neuronal regeneration related protein)
- NUPR1 (nuclear protein 1, transcriptional regulator)
- PBLD (phenazine biosynthesis like protein domain containing)
- PFKL (phosphofructokinase, liver type)
- PHYH (phytanoyl-CoA 2-hydroxylase)
- PLCG2 (phospholipase C gamma 2)
- POR (cytochrome p450 oxidoreductase)
- PTGER4 (prostaglandin E receptor 4)
- RETREG1 (reticulophagy regulator 1)
- S100A8 (S100 calcium binding protein A8)
- SCD (stearoyl-CoA desaturase)
- SERPINA3 (serpin family A member 3)
- SESN1 (sestrin 1)
- SH3BGRL (SH3 domain binding glutamate rich protein like)
- SIDT2 (SID1 transmembrane family member 2)
- SULT1A1 (sulfotransferase family 1A member 1)
- TF (transferrin)
- TMT1A (thiol methyltransferase 1A)
- TSPYL5 (TSPY like 5)
- TST (thiosulfate sulfurtransferase)
- TUBA1A (tubulin alpha 1a)
- VAV3 (vav guanine nucleotide exchange factor 3)
- WDTC1 (WD and tetratricopeptide repeats 1)
- WWOX (WW domain containing oxidoreductase)
- YPEL5 (yippee like 5)

Down-regulated or lower (94):
ADM, AKAP12, ALDH1A3, ALDOA, ANO1, ANXA3, AREG, ASPH, C1QBP, CCN1, CD200, CEACAM1, CEMIP, CEMIP2, COL10A1, COL11A1, COL3A1, CXCL11, CXCL13, CYTL1, DDX21, DUSP5, DUSP6, ELK3, EPHA2,
F2RL1, FABP5, FAM3C, FAT1, FHL2, FILIP1L, FOSL1, GLRX, GRWD1, HES1, HK2, HNRNPAB, HOMER1, HOPX, HSPA13, ICAM1, IER3, IFRD2, IGHM, IL32, INHBA, INPP1, ITGB5, KLK10, KRT18,
LIF, LYZ, MALL, MMP9, MYC, NME1, NOLC1, NOP16, ODC1, OSBPL10, PDLIM3, PHLDA1, PHLDA2, PLAT, PNO1, PNP, PRMT1, PSMD12, RBPMS, SATB1, SEH1L, SERPINB1, SERPINE1, SERPINE2, SLC16A3,
SLC25A32, SLC38A1, SPRY1, SPRY4, SPTAN1, SQOR, SRM, TAGLN, TENT5A, TFRC, THBS1, THBS2, TIMP1, TIMP3, TM4SF1, TNC, TNFRSF12A, TSPAN4, YAP1
